Organism: Rattus norvegicus
Source: Enrichr library DrugMatrix
Set type: genes differentially expressed in rat or human cells and tissues after a compound
Resource: https://ntp.niehs.nih.gov/drugmatrix/

Up-regulated or higher (301):
Abca8a, Abcb6, Abra, Acaa2, Acadl, Acadm, Acadvl, Acta1, Adamtsl4, Adora3, Adprhl1, Adra1b, Agpat1, Akr1a1, Akt1, Alad, Alas1, Ankmy2, Anxa5, Ap2m1, Apoe, Apoo, Araf, Arhgap21, Arl1,
Asic3, Atf3, Atp1b1, Atp5mf, Atp6v1f, Baat, Babam2, Banf1, Bhlhe41, Bnip1, Bola1, Bsg, Capn15, Cavin2, Ccdc12, Ccn2, Ccng1, Ccr5, Chst10, Cidea, Cisd3, Clns1a, Clpp, Clybl, Cmbl,
Copb2, Cops9, Coq7, Cox14, Cox17, Cox5a, Cox6a2, Crat, Crym, Csnk1d, Cspg4, Csrp3, Cstb, Cuta, Cyp4b1, Dapk1, Dcxr, Ddit4l, Decr1, Depp1, Dhrs7c, Dlc1, Dmac1, Dnajc15, Dram2,
Eef1b2, Efnb3, Ehd2, Ehd4, Eif2s1, Enc1, Ezr, Faap24, Fahd2a, Fam111a, Fh, Flna, Fmc1, Foxa3, Fth1, Fuom, Gatad2b, Gclm, Ghdc, Gipc2, Glod5, Gpnmb, Gpx3, Gripap1, Grn,
Grpel1, Gsta2, Gstp1, Guk1, Habp4, Hadhb, Hccs, Herpud1, Hhatl, Hip1, Hipk2, Hltf, Hmga2, Hrg, Ibsp, Ifngr1, Ift43, Ikzf5, Inhbe, Irf9, Isg20l1, Itga7, Itgb1bp2, Itpa, Ivns1abp,
Jtb, Kcna2, Kcnt1, Klf9, Kmt2b, Lamp1, Lamtor1, Ldaf1, Ldhb, Lmcd1, Lmod2, LOC100125365, Lrpprc, Lrrfip2, Lynx1, Macrod1, Mag, Manbal, Map2k5, Mapk6, Mat2b, Mbd3, Mcee, Mcrip2, Med1,
Mgat3, Mmp14, Mmp2, Mpst, Mrpl15, Mrpl28, Mrpl32, Mrpl42, Mrps23, Mrps24, Mrps25, Mrps35, Mrps9, Msrb1, Mtarc2, Mtr, Mvd, Naxe, Ndufa10l1, Ndufaf8, Ndufb11, Ndufb7, Ndufb8, Ndufs7, Neurl2,
Nlgn2, Nnt, Nptxr, Nr0b2, Nsa2, Ntmt1, Obscn, Osbpl9, Oxr1, Pccb, Pcsk7, Pde2a, Pdlim1, Pdlim3, Pdpk1, Pecr, Per1, Pfdn1, Pfdn5, Pgm2, Pklr, Pkp2, Polr2c, Popdc1, Popdc2,
Ppa1, Ppfibp1, Ppp1r3c, Ppp4r3a, Prpsap2, Psmb10, Psmb3, Psmb7, Psmc2, Psmc4, Psmd11, Psmd12, Psmd13, Psmd2, Psmd3, Psmd4, Psmd6, Psme1, Ptp4a3, Rab29, Rack1, Ramp2, Rangrf, Rbp1, Rexo2,
RGD1561181, RGD1564906, Rnaset2, Rnps1, Rpl10, Rpl12, Rpl32, Rpl39, Rps10, Rps15, Rps17, Rps3a, Rps6, Rtn4, Rxrg, S100a4, Sar1b, Sars1, Scn4a, Septin2, Septin4, Serping1, Sert1, Sertad1, Sesn1,
Sgta, Slc4a1ap, Slpi, Smad5, Smtn, Spcs3, Spp1, Src, Srp68, Srrm2, Stmp1, Swi5, Tacr1, Taldo1, Tbca, Tbce, Tcea3, Tcp1, Timm17a, Timm21, Timp4, Tle5, Tln1, Tmem126a, Tmem134,
Tmem14c, Tmem223, Tmem256, Tmem50a, Tmem82, Tnni3, Tob2, Trim63, Trim72, Trnt1, Tst, Txn1, Ube2r2, Unc119, Uqcc2, Uqcrc2, Urod, Use1, Usp2, Vps51, Wdr83os, Wipf1, Xirp1, Ybx3, Ypel3,
Zeb1

Down-regulated or lower (299):
Rpl6, Inpp5j, Ugp2, Hsbp1, Tpd52l1, Mtmr2, Pgk1, Pacc1, Pgap6, Prph, Zfand6, Fhl1, Sypl1, Casq2, Rhot1, Selenow, Cd36, Mims1, Slc35f5, Rsad2, Gbe1, Plcg1, Itgb1, Spink8, Tgm2,
Pde4dip, Pdk4, Sgcb, Tnni3k, Mlip, Gyg1, Myadm, Dusp7, Selenof, Ndufb10, Scn1b, Hibadh, Pecam1, Hspb6, Ankrd13c, Sox18, Mybpc3, Ywhah, Gpc1, Rpl23, Tns1, Ppp1r12c, Ndufs2, Mrps7, Igfbp6,
Amfr, Coa5, Uba3, Cav1, Palm2akap2, Stat3, Ackr3, Zc3h15-ps3, Eln, Ndufv2, Sdhd, Hspb8, Zbtb7a, LOC690109, Alas2, Ybx1, Spop, Sln, Myl3, Pdk2, Schip1, Anapc5, Tpt1, Tmcc2, Gask1b,
Hspa5, Slc30a9, Suclg1, Mrpl43, Tpm4, Atp5f1c, Atp5f1a, Hrc, Dynll1, Usp28, Aldh6a1, Bcap31, Ptpn11, Gfm1, Phpt1, Cisd1, Slain2, Marchf6, Tm9sf2, Rps11, Wls, Tspan12, Ece1, Anp32e, P4hb,
Uqcrh, Vdac3, Dync1i2, Napa, Rab6a, Rps8, Tmed2, Pmpca, Scp2, Cavin1, Rnase4, LOC685548, Gabarap, Hopx, Tpm1, Pln, Actn2, Cryab, Cd74, Rab11b, Chpt1, Ube2g1, Retreg1, Fos, Dnpep,
Nomo1, Fabp4, Cpt1b, Slc38a2, Actr10, Selenop, Bzw2, Akt2, Clpx, Egln3, Tcp11l2, Psma6, Wsb2, Tprg1l, Irf7, Ltbp4, Lrrc4b, Penk, Rufy1, Immt, Dlat, Nudt4, Sdhb, Dsp, Fhl2,
Pitpnb, Acta2, Cox8b, Lamtor2, Mrfap1, Hypk, Irf2bpl, Mef2a, Cpd, Cul3, Tfrc, Mrpl27, Thada, Bckdk, Puf60, C17h6orf62-ps1, Krcc1, Sdcbp, Tceal8, Tppp3, Sub1, Canx, Cs, Dstn, Stmn1,
Echs1, Ldha, Rnasek, Rrad, Fblim1, Gnb1, Ciao2b, Fyttd1, Inpp5a, Id3, Arl2bp, Dkk3, Sod2, Nptn, Sorbs1, Inha, Ppp1r9b, Calm2, Rnf10, Zfp638, Tmod3, Tagln2, Tspan3, Bckdhb, Pdia3,
Rps19, Tmod1, Hnrnpk, Vdac2, Klf4, Gja1, Cycs, Sparcl1, Ctbp1, Bmal1, Clic4, Snw1, Raly, Pcsk6, Btf3, Vegfa, Ran, Ppp2ca, Rbm18, Csde1, Nfe2l1, Tubb4b, Trim5, Atp5pb, Ccdc141,
Copa, Ndufb5, Eif4a1, Kiaa1191, Mpc1, Dyrk2, Emc10, Ube2b, Ppp1r14c, Dcn, Bag3, Atp5f1d, Ndufs6, Clu, Sh3bgr, Ucp2, Cltc, Ckm, Btbd1, Nexn, Tjp1, Rbbp7, Rab28, Ldhal1, Egln1,
Hspb7, Acox1, G3bp2, Qki, Htra3, Wdr1, S100a16, Snx33, Igfbp5, Mccc1, Pacsin2, Mxd4, Cd1d1, Prkar1a, Fermt2, C20h6orf136, Rpsa, Hmgn3, Ppp2r1b, Lhfpl6, Nisch, Pcbp1, Ccni, Dhrs11, Arf4,
Rps20, Afg3l2, Nme2, Plekhb2, Fam162a, Ube2g2, Pnrc1, Dpagt1, Cxxc5, Sirt5, Zfp36l1, Hadh, Hprt1, Snx3, Cd48, Myh9, Ssr3, Slc16a1, Rcan2, Sorbs2, Tnfsf12, Ttn, Maf1, Ndufa5

Set: Metoprolol-1200 mg/kg in Water-Rat-Heart-5d
